Organism: Homo sapiens
Source: Harmonizome dataset CMAP Signatures of Differentially Expressed Genes for Small Molecules
Set type: small molecule perturbation
Association: gene-small molecule associations by differential expression of gene following small molecule perturbation
Measurement: gene expression by microarray

Increased expression (96):
- A1CF (APOBEC1 complementation factor)
- AAGAB (alpha and gamma adaptin binding protein)
- ARHGAP28 (Rho GTPase activating protein 28)
- ATF7IP (activating transcription factor 7 interacting protein)
- BEX1 (brain expressed X-linked 1)
- BTBD18 (BTB domain containing 18)
- BTF3P12 (basic transcription factor 3 pseudogene 12)
- BTG2 (BTG anti-proliferation factor 2)
- C1orf116 (chromosome 1 open reading frame 116)
- C3AR1 (complement C3a receptor 1)
- CACNA1D (calcium voltage-gated channel subunit alpha1 D)
- CALHM2 (calcium homeostasis modulator family member 2)
- CD58 (CD58 molecule)
- CDK19 (cyclin dependent kinase 19)
- CEACAM3 (CEA cell adhesion molecule 3)
- CELSR2 (cadherin EGF LAG seven-pass G-type receptor 2)
- CIB2 (calcium and integrin binding family member 2)
- CLCN4 (Cl-/H+ antiporter 4)
- COXFA4L2 (cytochrome c oxidase hypoxia associated subunit FA4L2)
- CYB561 (cytochrome b561)
- CYTH1 (cytohesin 1)
- DNAAF1 (dynein axonemal assembly factor 1)
- DPF3 (double PHD fingers 3)
- DRC3 (dynein regulatory complex subunit 3)
- FBXO21 (F-box protein 21)
- FGFR1 (fibroblast growth factor receptor 1)
- FSHB (follicle stimulating hormone subunit beta)
- GNAQ (G protein subunit alpha q)
- GPATCH4 (G-patch domain containing 4 (gene/pseudogene))
- HIPK3 (homeodomain interacting protein kinase 3)
- HSF1 (heat shock transcription factor 1)
- IDS (iduronate 2-sulfatase)
- IGHM (immunoglobulin heavy constant mu)
- INO80B (INO80 complex subunit B)
- INPP4A (inositol polyphosphate-4-phosphatase type I A)
- IQCK (IQ motif containing K)
- KCNN1 (potassium calcium-activated channel subfamily N member 1)
- KDR (kinase insert domain receptor)
- KIAA0040 (KIAA0040)
- KIAA0319L (KIAA0319 like)
- KLF12 (KLF transcription factor 12)
- KLHL22 (kelch like family member 22)
- LILRA4 (leukocyte immunoglobulin like receptor A4)
- LOC202181
- MRPS18C (mitochondrial ribosomal protein S18C)
- MUC5B (mucin 5B, oligomeric mucus/gel-forming)
- NFKBIB (NFKB inhibitor beta)
- NR2E3 (nuclear receptor subfamily 2 group E member 3)
- NRTN (neurturin)
- OPRPN (opiorphin prepropeptide)
- PAPPA2 (pappalysin 2)
- PCDH9 (protocadherin 9)
- PCDHA9 (protocadherin alpha 9)
- PDE4DIP (phosphodiesterase 4D interacting protein)
- PER2 (period circadian regulator 2)
- PHLDB1 (pleckstrin homology like domain family B member 1)
- PIN1P1 (peptidylprolyl cis/trans isomerase, NIMA-interacting 1 pseudogene 1)
- PLK4 (polo like kinase 4)
- POM121L2 (POM121 transmembrane nucleoporin like 2)
- PPIAL4A (peptidylprolyl isomerase A like 4A)
- PRKCA (protein kinase C alpha)
- PROX1 (prospero homeobox 1)
- PTGER4 (prostaglandin E receptor 4)
- PTPN21 (protein tyrosine phosphatase non-receptor type 21)
- RAB36 (RAB36, member RAS oncogene family)
- RAB6B (RAB6B, member RAS oncogene family)
- RARG (retinoic acid receptor gamma)
- RFPL3S (RFPL3 antisense)
- RHEB (Ras homolog, mTORC1 binding)
- RNF122 (ring finger protein 122)
- RPL35A (ribosomal protein L35a)
- RUNX1 (RUNX family transcription factor 1)
- SIRPA (signal regulatory protein alpha)
- SIT1 (signaling threshold regulating transmembrane adaptor 1)
- SLC25A10 (solute carrier family 25 member 10)
- SLC25A37 (solute carrier family 25 member 37)
- SLC2A9 (solute carrier family 2 member 9)
- SLC35E2A (solute carrier family 35 member E2A (pseudogene))
- SLC44A1 (solute carrier family 44 member 1)
- SOS2 (SOS Ras/Rho guanine nucleotide exchange factor 2)
- SPTB (spectrin beta, erythrocytic)
- SRPK2 (SRSF protein kinase 2)
- TGFBI (transforming growth factor beta induced)
- TIMM8A (translocase of inner mitochondrial membrane 8A)
- TJP3 (tight junction protein 3)
- TM6SF1 (transmembrane 6 superfamily member 1)
- TMEM231 (transmembrane protein 231)
- TMT1A (thiol methyltransferase 1A)
- TNP2 (transition protein 2)
- USP6NL (USP6 N-terminal like)
- VAPB (VAMP associated protein B and C)
- VCAN (versican)
- VPS50 (VPS50 subunit of EARP/GARPII complex)
- ZNF492 (zinc finger protein 492)
- ZNF573 (zinc finger protein 573)
- ZPR1P1 (ZPR1 pseudogene 1)

Decreased expression (99):
INO80D SUZ12P1 LIMS2 PPFIA4 ZNF711 SCN10A TINAGL1 SLC25A21 PGCKA1 SMPDL3B MYH15 OSBP2 ZNF549 MDFI SPINK2 H1-3 TRMT9B ERO1B TAS2R10 BATF3 CNGB3 PDIA3 ZNF141 TRIM25 AKR1B10
IL12B ZCWPW1 SLC16A6 FGF23 LIFR CASP5 AGT ZNF652 PRDM14 YY2 RNF39 MTMR12 CTSF SENP7 GABBR1 FAM53B COL9A3 CD79B CCNO FAM13C IFNA14 MATN3 LRRC37A3 SCAI AK5
IGSF6 CES3 OVGP1 SLC35F5 CNTNAP1 NDUFAF5 FLT4 HMOX1 HOXA4 TBC1D22B KIR2DS1 GDAP1 MYOZ3 SELENOP TEP1 CFHR2 SMPD2 USP5 DNM3 OLFML3 ERCC4 CMKLR2 PLSCR2 ZNF639 H2BC15
DDN KRT24 ARR3 FGL1 HHAT OBSCN FAAP24 NPFFR1 TNFRSF13B ARPIN LPAR4 ZNF219 SPINK5 DBNDD1 OCA2 MMP2 HAMP ZNF440 HOXB2 NEAT1 SAYSD1 NDRG4 PRSS22 EVI2B

Set: methyldopate-6640
